Organism: Homo sapiens
Source: Harmonizome dataset NIBR DRUG-seq U2OS MoA Box Gene Expression Profiles
Set type: drug perturbation
Association: gene-drug perturbation associations by differential expression of gene following drug perturbation
Measurement: gene expression by RNA-seq

Increased expression (4):
- RPS9 (ribosomal protein S9)
- COX7C (cytochrome c oxidase subunit 7C)
- MCRS1 (microspherule protein 1)
- UPP1 (uridine phosphorylase 1)

Decreased expression (1):
RPL32

Gene list: BE-58-FC64_0.1uM
Dose=0.1uM, 1-(8-(3-Cyanophenyl)-1,7-naphthyridin-6-yl)piperidine-4-carboxylic acid, Phosphodiesterase PDE4D Inhibitors targeting PDE4D (Novartis, 9998837)
Link: https://pubchem.ncbi.nlm.nih.gov/compound/9998837
